# BRD-K24496482_SB590885_MDAMB231_3_h_1.11_um

Organism: Homo sapiens
Source: Harmonizome dataset LINCS L1000 CMAP Signatures of Differentially Expressed Genes for Small Molecules
Set type: small molecule perturbation
Association: gene-small molecule associations by differential expression of gene following small molecule perturbation
Measurement: gene expression by L1000 assay

Increased expression (29):
- IGLV3-19 (immunoglobulin lambda variable 3-19)
- IGHM (immunoglobulin heavy constant mu)
- GPNMB (glycoprotein nmb)
- IMPA2 (inositol monophosphatase 2)
- KDM3A (lysine demethylase 3A)
- INSIG1 (insulin induced gene 1)
- CDKN1B (cyclin dependent kinase inhibitor 1B)
- LSM5 (LSM5 homolog, U6 small nuclear RNA and mRNA degradation associated)
- REEP1 (receptor accessory protein 1)
- LSS (lanosterol synthase)
- QPRT (quinolinate phosphoribosyltransferase)
- ENPP2 (ectonucleotide pyrophosphatase/phosphodiesterase 2)
- HLA-B (major histocompatibility complex, class I, B)
- MT1M (metallothionein 1M)
- 1060P11.3
- AKR1C3 (aldo-keto reductase family 1 member C3)
- MT1F (metallothionein 1F)
- NEFL (neurofilament light chain)
- SCD (stearoyl-CoA desaturase)
- MT1X (metallothionein 1X)
- ARID5B (AT-rich interaction domain 5B)
- MAN1A1 (mannosidase alpha class 1A member 1)
- IFI27 (interferon alpha inducible protein 27)
- MGP (matrix Gla protein)
- IGKV4-1 (immunoglobulin kappa variable 4-1)
- DDIT4 (DNA damage inducible transcript 4)
- SERPING1 (serpin family G member 1)
- GOLGA8A (golgin A8 family member A)
- FKBP11 (FKBP prolyl isomerase 11)

Decreased expression (51):
ACSL1, ADRB2, AHR, ALCAM, ANXA3, AREG, ARHGDIB, ASCL1, BPI, CEACAM6, CHI3L1, CHN1, CHST15, CXCL8, DUSP4, DUSP6, EHF, ELOVL5, EMP1, ENC1, EREG, ETV1, F2RL1, FCAR, FCN1,
FOSL1, G0S2, GABRP, GALNT3, GDF15, HBEGF, IER3, IGFBP7, JUN, LTF, MAFF, MNDA, MYC, PHLDA1, PHLDA2, PLAC8, RGCC, SCNN1A, SELL, SORBS2, SORL1, SOX9, STX1A, TACSTD2, TLR4,
YTHDF1
